Organism: Homo sapiens
Source: Harmonizome dataset NIBR DRUG-seq U2OS MoA Box Gene Expression Profiles
Set type: drug perturbation
Association: gene-drug perturbation associations by differential expression of gene following drug perturbation
Measurement: gene expression by RNA-seq

Increased expression (10):
PPDPF RPL31 FDFT1 SH3D19 TMSB10 RPS18 BLVRB FBXW5 FTL PRDX5

Decreased expression (5):
COTL1, TAGLN, HRNR, EMC10, JPT1

Gene set: AB-11-MO96_10uM
Dose=10uM, 3-Chloro-6-piperazin-1-yl-11H-dibenzo[b,e]azepine, Dopamine D2 Agonists;Muscarinic M1 Agonists;5-HT2A Inverse Agonists targeting CHRM1, DRD2, HTR2A (Novartis, 11289917)
Link: https://pubchem.ncbi.nlm.nih.gov/compound/11289917
